# Pexidartinib (hydrochloride)_HT-29

Organism: Homo sapiens
Source: Harmonizome dataset Tahoe Therapeutics Tahoe 100M Perturbation Atlas
Set type: drug perturbation
Association: gene-drug perturbation associations by differential expression of gene following drug perturbation
Measurement: gene expression by RNA-seq

Pexidartinib (hydrochloride) perturbation in HT-29 cell line (Tahoe Therapeutics)

Increased expression (100):
- NDRG1 (N-myc downstream regulated 1)
- TXNRD1 (thioredoxin reductase 1)
- FTH1 (ferritin heavy chain 1)
- ATXN1 (ataxin 1)
- GCLC (glutamate-cysteine ligase catalytic subunit)
- NAMPT (nicotinamide phosphoribosyltransferase)
- RPS12 (ribosomal protein S12)
- PLAUR (plasminogen activator, urokinase receptor)
- RPS2 (ribosomal protein S2)
- EIF3H (eukaryotic translation initiation factor 3 subunit H)
- EEF2 (eukaryotic translation elongation factor 2)
- FRY (FRY microtubule binding protein)
- MAL2 (mal, T cell differentiation protein 2)
- ARHGEF12 (Rho guanine nucleotide exchange factor 12)
- SNTB1 (syntrophin beta 1)
- GFPT1 (glutamine--fructose-6-phosphate transaminase 1)
- PRELID2 (PRELI domain containing 2)
- MUC5AC (mucin 5AC, oligomeric mucus/gel-forming)
- TNFRSF10B (TNF receptor superfamily member 10b)
- SPTBN1 (spectrin beta, non-erythrocytic 1)
- B4GALT5 (beta-1,4-galactosyltransferase 5)
- STK24 (serine/threonine kinase 24)
- PDZD8 (PDZ domain containing 8)
- RBM47 (RNA binding motif protein 47)
- ERBIN (erbb2 interacting protein)
- CRKL (CRK like proto-oncogene, adaptor protein)
- HECTD1 (HECT domain E3 ubiquitin protein ligase 1)
- LPIN2 (lipin 2)
- ANKRD12 (ankyrin repeat domain 12)
- RIGI (RNA sensor RIG-I)
- CCSER1 (coiled-coil serine rich protein 1)
- ST14 (ST14 transmembrane serine protease matriptase)
- PTPRH (protein tyrosine phosphatase receptor type H)
- TMEM45B (transmembrane protein 45B)
- ERRFI1 (ERBB receptor feedback inhibitor 1)
- UGT1A6 (UDP glucuronosyltransferase family 1 member A6)
- ITPKC (inositol-trisphosphate 3-kinase C)
- SLC2A1 (solute carrier family 2 member 1)
- NUP58 (nucleoporin 58)
- NFE2L1 (NFE2 like bZIP transcription factor 1)
- LAMB3 (laminin subunit beta 3)
- NEK7 (NIMA related kinase 7)
- NCKAP1 (NCK associated protein 1)
- MKI67 (marker of proliferation Ki-67)
- RPS3 (ribosomal protein S3)
- FOXO1 (forkhead box O1)
- ZMYM2 (zinc finger MYM-type containing 2)
- S100P (S100 calcium binding protein P)
- IFIT2 (interferon induced protein with tetratricopeptide repeats 2)
- RPS17 (ribosomal protein S17)
- RPL4 (ribosomal protein L4)
- ANXA3 (annexin A3)
- PRKN (parkin RBR E3 ubiquitin protein ligase)
- CAPRIN1 (cell cycle associated protein 1)
- LDHA (lactate dehydrogenase A)
- RPL37A (ribosomal protein L37a)
- KIF5B (kinesin family member 5B)
- ITPR3 (inositol 1,4,5-trisphosphate receptor type 3)
- JMJD1C (jumonji domain containing 1C)
- SCD (stearoyl-CoA desaturase)
- TRIB3 (tribbles pseudokinase 3)
- HKDC1 (hexokinase domain containing 1)
- TMEM41B (transmembrane protein 41B)
- RACK1 (receptor for activated C kinase 1)
- CYP3A5 (cytochrome P450 family 3 subfamily A member 5)
- KDELR1 (KDEL endoplasmic reticulum protein retention receptor 1)
- SPRED2 (sprouty related EVH1 domain containing 2)
- JUP (junction plakoglobin)
- ARGLU1 (arginine and glutamate rich 1)
- TMED2 (transmembrane p24 trafficking protein 2)
- PTPN12 (protein tyrosine phosphatase non-receptor type 12)
- MGAT5 (alpha-1,6-mannosylglycoprotein 6-beta-N-acetylglucosaminyltransferase)
- TNFRSF21 (TNF receptor superfamily member 21)
- HOXB6 (homeobox B6)
- SCNN1A (sodium channel epithelial 1 subunit alpha)
- TAS2R14 (taste 2 receptor member 14)
- BTBD9 (BTB domain containing 9)
- KDM6A (lysine demethylase 6A)
- MYO6 (myosin VI)
- ADAM17 (ADAM metallopeptidase domain 17)
- SLC7A11 (solute carrier family 7 member 11)
- ESRP1 (epithelial splicing regulatory protein 1)
- HYOU1 (hypoxia up-regulated 1)
- CEACAM1 (CEA cell adhesion molecule 1)
- CLDN4 (claudin 4)
- RPL13A (ribosomal protein L13a)
- RTN4 (reticulon 4)
- LRATD2 (LRAT domain containing 2)
- ADIPOR2 (adiponectin receptor 2)
- AKAP13 (A-kinase anchoring protein 13)
- EHF (ETS homologous factor)
- TRIB1 (tribbles pseudokinase 1)
- ARHGAP32 (Rho GTPase activating protein 32)
- EFR3A (EFR3 homolog A)
- BCL3 (BCL3 transcription coactivator)
- KCNK1 (potassium two pore domain channel subfamily K member 1)
- TRPS1 (transcriptional repressor GATA binding 1)
- ARL5B (ARF like GTPase 5B)
- PLEKHA1 (pleckstrin homology domain containing A1)
- WDFY3 (WD repeat and FYVE domain containing 3)

Decreased expression (100):
GAPDH, AHNAK, PTMA, HSP90B1, SLC12A2, RPS6, TPT1, HSPA5, S100A10, MYH14, FOSB, UBC, KRT8, INTS6, RPS24, RPS11, KRT18, PKM, PABPC1, RPLP2, RPL21, ZSWIM6, CANX, RPL8, RPS21,
PDIA4, P4HB, HSP90AA1, EZR, HMGB1, FOS, CD55, NUCKS1, PERP, DEK, TMSB10, LYZ, ASNS, MCL1, RPS27A, RPLP0, PDIA3, RHEB, ASH1L, JUN, DIAPH2, HNRNPA2B1, AGR2, ADARB1, RPL28,
HSP90AB1, RPS5, POTEF, PPDPF, P4HA1, LAMA4, ATAD2, RPS13, FUS, DNAJA1, CCNI, KRT19, ASPH, ASTN2, RPS23, ATP1B1, CTTN, HNRNPH1, APLP2, LOC102724023, CTNNA1, HDLBP, SIPA1L3, SPTAN1, RPL19,
POF1B, NBEAL1, TPI1, MYO10, VCL, TRAPPC9, GMDS, PARD3, VIM, EGR1, EIF4A1, WASF2, PLOD2, CTBP2, HNRNPK, RPS15, PRKDC, H1-0, CBL, PPP6R3, GOLGB1, DSTN, PCBP2, MYADM, BAIAP2L1
